# BRD-K35024477_-666_A375_6.0_h_10.0_um

Organism: Homo sapiens
Source: Harmonizome dataset LINCS L1000 CMAP Signatures of Differentially Expressed Genes for Small Molecules
Set type: small molecule perturbation
Association: gene-small molecule associations by differential expression of gene following small molecule perturbation
Measurement: gene expression by L1000 assay

Increased expression (32):
- SCGB1D2 (secretoglobin family 1D member 2)
- CEACAM6 (CEA cell adhesion molecule 6)
- XBP1 (X-box binding protein 1)
- MAGEA3 (MAGE family member A3)
- LUM (lumican)
- PCSK1 (proprotein convertase subtilisin/kexin type 1)
- CPE (carboxypeptidase E)
- BDKRB2 (bradykinin receptor B2)
- CCL20 (C-C motif chemokine ligand 20)
- TNFAIP6 (TNF alpha induced protein 6)
- CHAC1 (ChaC glutathione specific gamma-glutamylcyclotransferase 1)
- MAN1A1 (mannosidase alpha class 1A member 1)
- CEACAM5 (CEA cell adhesion molecule 5)
- PLIN2 (perilipin 2)
- WSB1 (WD repeat and SOCS box containing 1)
- SCGB2A2 (secretoglobin family 2A member 2)
- ALDOC (aldolase, fructose-bisphosphate C)
- GDF15 (growth differentiation factor 15)
- QPCT (glutaminyl-peptide cyclotransferase)
- CRABP2 (cellular retinoic acid binding protein 2)
- GUSBP11 (GUSB pseudogene 11)
- MMD (monocyte to macrophage differentiation associated)
- CEMIP (cell migration inducing hyaluronidase 1)
- CA2 (carbonic anhydrase 2)
- 1060P11.3
- DCN (decorin)
- BNIP3 (BCL2 interacting protein 3)
- CFD (complement factor D)
- CPB1 (carboxypeptidase B1)
- CXCL12 (C-X-C motif chemokine ligand 12)
- EEF1A2 (eukaryotic translation elongation factor 1 alpha 2)
- HK2 (hexokinase 2)

Decreased expression (12):
S100A2, NRCAM, BAD, TNS3, CENPE, GNAS, SPON1, SATB1, KRT6A, SPTBN1, TNFSF10, SOX11
